Gene list: AB-09-YX02_1uM
Species: Homo sapiens
Database: Harmonizome dataset NIBR DRUG-seq U2OS MoA Box Gene Expression Profiles
Description: Dose=1uM, p-Coumaric acid (Novartis, 637542)
Link: https://pubchem.ncbi.nlm.nih.gov/compound/637542
Set type: drug perturbation
Association: gene-drug perturbation associations by differential expression of gene following drug perturbation
Measurement: gene expression by RNA-seq

Increased expression (22):
- BUD31 (BUD31 spliceosome associated protein)
- MRPS11 (mitochondrial ribosomal protein S11)
- PPDPF (pancreatic progenitor cell differentiation and proliferation factor)
- CDC20 (cell division cycle 20)
- GAPDH (glyceraldehyde-3-phosphate dehydrogenase)
- CBX1 (chromobox 1)
- MYH6 (myosin heavy chain 6)
- FBXW5 (F-box and WD repeat domain containing 5)
- MYL12B (myosin light chain 12B)
- SF3B6 (splicing factor 3b subunit 6)
- SLTM (SAFB like transcription modulator)
- GPC1 (glypican 1)
- ATP5MF (ATP synthase membrane subunit f)
- VPS28 (VPS28 subunit of ESCRT-I)
- HACL2 (2-hydroxyacyl-CoA lyase 2)
- ACTR1A (actin related protein 1A)
- OSCAR (osteoclast associated Ig-like receptor)
- IFI16 (interferon gamma inducible protein 16)
- GSDMD (gasdermin D)
- SDF4 (stromal cell derived factor 4)
- TIMP1 (TIMP metallopeptidase inhibitor 1)
- GNA12 (G protein subunit alpha 12)

Decreased expression (36):
- COQ8A (coenzyme Q8A)
- CKAP2L (cytoskeleton associated protein 2L)
- NBAS (NBAS subunit of NRZ tethering complex)
- RAB1A (RAB1A, member RAS oncogene family)
- DTNBP1 (dystrobrevin binding protein 1)
- TRADD (TNFRSF1A associated via death domain)
- DERPC (DERPC proline and glycine rich nuclear protein)
- ZNF480 (zinc finger protein 480)
- PHETA2 (PH domain containing endocytic trafficking adaptor 2)
- RNF103-CHMP3 (RNF103-CHMP3 readthrough)
- PHF20L1 (PHD finger protein 20 like 1)
- PHLDB2 (pleckstrin homology like domain family B member 2)
- CALM2 (calmodulin 2)
- ZBED1 (zinc finger BED-type containing 1)
- MAB21L4 (mab-21 like 4)
- RCCD1 (RCC1 domain containing 1)
- SAYSD1 (SAYSVFN motif domain containing 1)
- EEF2KMT (eukaryotic elongation factor 2 lysine methyltransferase)
- RPL3 (ribosomal protein L3)
- RPL12 (ribosomal protein L12)
- PODNL1 (podocan like 1)
- TSPYL1 (TSPY like 1)
- B4GAT1 (beta-1,4-glucuronyltransferase 1)
- HNRNPDL (heterogeneous nuclear ribonucleoprotein D like)
- SWI5 (SWI5 homologous recombination repair protein)
- TPRN (taperin)
- CSDE1 (cold shock domain containing E1)
- HINT1 (histidine triad nucleotide binding protein 1)
- ARAF (A-Raf proto-oncogene, serine/threonine kinase)
- PREB (prolactin regulatory element binding)
- FAM111A (FAM111 trypsin like peptidase A)
- SNX1 (sorting nexin 1)
- NFS1 (NFS1 cysteine desulfurase)
- PSMD9 (proteasome 26S subunit, non-ATPase 9)
- SULT1A4 (sulfotransferase family 1A member 4)
- ANAPC2 (anaphase promoting complex subunit 2)
